ATP2B4
Homo sapiens, CM4AI KOLF21J CRISPRi Gene Perturbation Atlas, Harmonizome

Up-regulated genes (218):
AANAT ACBD4 ACVR1B ADCY3 ADIRF ALDH1A3 ALG9 ALOX15B ALPK3 ANGEL2 ANGPTL8 ANKRD30A ANXA2R APOH ARHGAP36 ARID4A ASCC1 ASIC4 AZGP1 B3GNT6 C16orf78 C1orf146 C7 C7orf57 CASS4
CC2D1A CCDC154 CCDC17 CCDC85C CCDC91 CCDC92 CD28 CDC14B CDH2 CDHR5 CETP CFAP65 CGB7 CHCHD1 CHRDL2 CHRNA1 CHST5 CISH CLEC4C CMTM2 COL6A5 CR1L CTNNA3 CXorf58 CYB5R2
CYP2E1 DAW1 DBH DCST1 DCST2 DLG1 DNAAF8 DNM1L DQX1 EBI3 EFNA4 ETNK2 EXOC6B F2RL3 FAM153A FER1L6 FETUB FNDC1 FNDC11 FNDC8 GBP6 GCC1 GFY GPAM GPR83
GPX2 GRIN3B HAS1 HIC1 HMGCS2 HNF1A HNRNPA3 HSD17B13 HTR3C IL11 IL18R1 IL2RB INO80B IRF5 IRX5 ITGAL JCHAIN KCNA7 KCNF1 KCTD9 LAMA1 LAMP5 LCNL1 LIX1 LRRC36
LRRC38 LRRC61 LSAMP LST1 LY6G5C MAJIN MB MGARP MILR1 MOV10L1 MPO MPZL3 MRLN MS4A4E MT1A MTTP MYL3 MYOCOS MYPN NECAP1 NEK2 NHLH2 NHLRC1 NIF3L1 NKX2-1
NOL8 NPIPA3 NPIPB12 NPIPB7 NTN5 NTSR1 NUTM2E NWD1 NXPE2 OCM ODAD3 OR10A6 OR56B2 OR5P3 OTULIN OXTR P2RX1 PAG1 PAGE4 PDE6C PGBD5 PHETA1 PLCXD3 PNLIPRP3 PPP1R27
PPP4R2 PRDM7 PSCA PSD2 PXT1 RAB12 RAG1 RANBP3L RAP1GDS1 RAX RGR RHOF RIBC1 RNF26 RYR1 S100A5 SAMD5 SART1 SDR16C5 SERPINA5 SH3GL2 SH3RF1 SKOR1 SLC13A2 SLC22A13
SLC22A6 SLC22A7 SLC25A1 SLC36A2 SLC52A3 SLN SNAI2 SNAP91 SOSTDC1 SOWAHB SPATA9 SRD5A1 STAB1 STRC TBC1D10A TBC1D10C TBPL2 TBX1 TCL1A TDRD10 THSD8 TMEM176B TMEM236 TMPRSS6 TPH1
TRMT5 TRPM8 TTLL2 TUBA4B UCP1 UGT1A8 UTS2B UTS2R VEGFD VMAC VN1R2 VXN ZBED6 ZC2HC1B ZNF365 ZNF396 ZNF43 ZNF540
